Organism: Mus musculus
Source: Enrichr library SysMyo Muscle Gene Sets
Set type: genes differentially expressed in disease samples or models against controls
Resource: http://sys-myo.rhcloud.com/

Up-regulated or higher (207):
Tnip1, Tmem140, Sting1, Rap1b, Chi3l1, Hck, Ctla2b, Bcl3, AI607873, Cxcl9, Pprc1, S100a9, Ly6e, Gbp8, Musk, Batf2, Gbp2, Per1, Il6, Tacc2, Stat1, Tekt1, Oasl1, Casp4, Lgals9,
Upp1, Adar, Npc1, Rtp4, Maff, Nfkbia, Impact, AW112010, Rnd1, Zfp281, Cndp2, Irf9, Zbp1, Ampd3, Stfa2l1, Slfn8, Abhd4, Tapbpl, Hspb8, Fcgr4, Eda2r, Calhm6, Ahsa2, Gadd45a, Mitd1,
Tmem106a, Gimap4, Dtx3l, Atf4, Ccl3, Trim63, Ccrl2, Mocos, Nmi, Serpinb9, Zfp36, Coro1b, Clec4d, Fbxo31, Mmrn2, Pdia4, Pilra, Wars1, Klf6, Cxcl5, Arsa, Hspa2, Ccnl1, Ifitm1, Gbp2b,
Tlr13, Acod1, Hk3, Adgre1, H6pd, Ier3, Ifi44l, Calr, Ifi209, Alox5ap, Psme1, Serpina3g, Cxcl10, Srgn, Xaf1, Sell, Ccl12, Cers6, Bax, Coq8b, Rnf31, Idnk, Ptges3, Chil3, Cybb,
Coxfa4l3, Il18bp, Oasl2, Slc2a1, Tap2, Hsph1, Saa3, Xdh, Irf7, Psmb10, Apold1, Hcar2, Cxcl2, Ptpn6, Tmem38b, Bst1, Gnl3, Icam1, Parp10, Cebpd, Tgif1, Parp12, Cp, Exoc7, Tasl2,
Gadd45g, Tbk1, Aif1, Lyn, Adamts1, Mmp3, Cish, Saa1, Cyp7b1, Psen1, Ptx3, Ms4a6c, Gch1, Pdk4, Clec4a3, Eif4ebp1, Chtf8, Trpv2, Trim12c, Slc39a10, Mcemp1, Trafd1, Cxcl1, Itpkc, Tspan4,
Arpc3, Tec, Smpdl3b, Srsf7, Ddx56, Irf2, Creld2, Cebpb, Myf6, Fpr1, Herc4, Slc43a1, Ehd1, Ca13, Hsp25-ps1, Cd274, S100a8, Il1b, Hpx, Sln, Ip6k3, Ncf4, Inhbb, Ebna1bp2, Tmem87b,
4930486L24Rik, Ccl4, Mid1ip1, 2410006H16Rik, Ppme1, Capg, Ubd, Lrg1, Cnpy4, Psma1, Ctsl, Uba7, Clic4, Tlr1, Pnp, Depp1, Smad5, Traf3ip2, Itga1, Clec4e, Irgm1, Serpine1, Abracl, Gzma, Slc43a2,
Casp1, Spi1, Ido1, 2310030G06Rik, Azin1, Tsr1, Gclm

Gene set: MGS1383 Murine muscle 1d post treatment TLR4 agonist GLA SE v control PBS treated GSE43373
Study: GSE43373
